Organism: Homo sapiens
Source: Enrichr library Disease Perturbations from GEO
Set type: genes differentially expressed in disease samples or models against controls
Resource: http://www.ncbi.nlm.nih.gov/geo/

Up-regulated or higher (265):
COL6A3, COXFA4, MITD1, SFRP4, PCNA, ENOPH1, CDK2AP1, OAS1, MRPS30, MIEN1, DENND2D, IFI27, CYP4Z1, HSPE1, HEBP1, SSR2, ACTL6A, SNRPB, WWP1, RPS4X, ADIPOR2, PABPC3, MT-ND3, IRAK1, SAMD9L,
RPL30, HSPA8, PTMAP5, NPM1, PRDX1, CFL1, PPIA, RPL21, GPBP1, COL10A1, PABPC1, COL5A2, PSMC1, NME1, COL1A1, COL3A1, SRP9, VOPP1, YWHAZ, CCT2, COX7C, IFI44L, TSPAN13, KPNA2, RAD21,
DYNLT1, RPL41, SNHG19, MZT2A, RPL36A, PSMB3, NDUFB9, PSMA6, EFHD1, RPS6, EIF3D, TRBC1, RNF113A, IGFBP7, CCN2, COL1A2, HNRNPA1L2, XBP1, LUM, DDX60, DNAJC1, CRIP1, VCAN, BMI1, BZW2,
RPS8, GIMAP4, RACGAP1, IFI6, PDCL3P4, NCOA4, TMSB4X, LRRC15, CEBPZ, RPL39, TCIRG1, COX7A2, COMMD3, CD3D, RPS27, CEACAM6, RBBP7, RPS29, NHP2, CCT3, RPS20, IGHG2, OAZ1, WDR12, MRPL3,
PFDN5, RPL23A, CPB1, HSBP1, GRB14, OMA1, FRAT2, PHB2, GBP1, ARPC2, LIPT1, HSPD1, HSPB1, LOC728825, RIPOR3, STC2, EIF2A, STK39, IFI44, ATP5F1C, ILF2, TMEM167A, GGPS1, DDR1, CTHRC1,
RPL35A, ATP6V1G1, CRBN, H2AC6, SOD1, LAPTM4B, RPL9, AMZ2, SUMO1, GHITM, SUMO2, LDHA, DSP, CXCL10, SEC31B, OCIAD2, POSTN, CTSK, EIF2B2, DDX39A, CTBP2, HIBCH, LDOC1, LOC100510507, SUCO,
RPL31, LASP1, TMSB10, RPS24, IGKC, H2AJ, UAP1, PTRH2, RPS19, GAS5, RPL36AL, CD69, CDC26, GJA1, BZW1, SFRP2, AKR7A3, NGRN, MX1, DYNLL1, SEMA3C, MTIF2, RPL27, IL7R, RASA1,
SULF1, PNP, GTF2B, EIF2AK1, SH3BGRL, MT-CO2, EIF3E, ATP5MJ, MT-CO3, COPB2, TCEAL4, BPIFB1, OSTC, NELL2, TDP2, H2AZ1, TRMT10C, MRPS23, MORF4L1, IFIT1, CYAT1, UBE2Q2, PPP1CC, ABRACL, CCT5,
RPS12, PSMD14, ARPC3, ZNF432, GPRC5A, COPS5, TMEM258, CTR9, AEBP1, AKR7A2, SULF2, CXXC5, MORF4, MMP9, GBP3, SEC61G, NAT1, SNRPE, COPZ1, HMGN2, YWHAB, SPARC, MT-ND2, ADAR, NDUFA1,
CKS2, MFSD1, ARL6IP1, FN1, RESF1, CXCL9, CHCHD2, YWHAQ, CAPZA1, GAPDH, PSMA4, TRAC, RPL19, DCPH1, MARCKSL1, RASGRP1, COX6C, TCEAL8, COMP, MCUB, RPS18, DNAJA1, GGCT, ROBO1, ACVR1,
PGGHG, RPL24, ATP5PF, MXRA5, POLE2, CALM2, HSPA2, RAN, COX6B1, MRPL15, H3P6, SNRPG, LAP3, IGBP1, CRISP3

Down-regulated or lower (334):
PEF1, DUSP1, BNIP3L, SERPINA6, CRYAB, IL17RB, PLAAT3, MRFAP1, FOS, MMP7, SMDT1, PLIN4, HYI, RPS3, FABP4, TFPI2, LOC100286909, RARRES1, CAV1, ITIH5, MYLK, HADHB, PI15, PDZK1, AKR1C1,
NDUFS5, ANXA6, ARMCX1, NELFE, CARMN, TAGLN, LYSET, NPIPB5, QARS, HERC2P9, ADM, COL16A1, DCAF6, HLA-DRB1, WDR6, PTN, HLA-B, AP1G2, AUTS2, WIF1, ARL4A, ARL2, AMY1A, AMT, GSN,
PLXNB2, TACSTD2, MGST1, ITGAE, ADHFE1, GSTM2, AQP7, KRT18, GABRE, UGP2, TUBB2A, HADH, ALDH2, RBM5, CIRBP, SGK3, EXOC1, ZNG1F, PLBD1, MUCL1, ANXA5, PEA15, SELENOW, NPC2, PYGL,
TUBB6, GABRP, USP32P2, PON2, IER2, CAPNS1, KIF13B, FOSB, CMYA5, GHR, SERPINA3, MRPS24, HLA-A, CCDC3, ATF3, ELF3, ATL3, ASS1, ADH1B, EHF, PLAT, TCIM, VWF, RGL2, CNN1,
MLPH, DPT, LOC100507625, CES1, PABPN1, TSTD1, ATP5F1A, PKD1P1, GFRA1, ZNG1A, GPX4, CD63, HARS1, KRT14, BAG1, EEF1G, FAR2P2, VIM, ETFA, CSRP1, ACSS2, GTF3C6, NNMT, TMBIM1, SRP68,
RPL3, G0S2, SYNM, NEDD8, HSPA1B, SEMA3G, MBOAT1, CHKB, FABP5, AK5, GBE1, SRPX, PSMB6, RGS2, C3, PIGR, LOC100505614, AZGP1, NDRG1, TXNIP, HLA-DMA, CYB5A, NRBP2, TPM2, MGLL,
OPRPN, ARMCX6, TRIP6, CDK5RAP3, AOC3, KRT23, RARRES2, RBP4, MAFF, MTCH1, TPT1, CRNDE, SLC38A2, HSPA1A, GPX1, ACSF2, LTF, AKR1C3, RAB13, APOD, ERRFI1, OSBPL9, ARHGAP36, DHCR24, RND3,
POP5, INHBB, KRT17, ATF4, PAN2, EMP1, TSC22D1, LAMB2, EIF3L, RPL34, MAGED1, GPX3, GPAM, NBPF10, PLAAT4, NPY1R, PCYOX1, DGAT2, TIMP4, NSUN5P1, ACADVL, NISCH, DPYSL2, ECH1, TMA7,
SFRP1, EEF2, DCTN3, ECHDC2, WDR45B, HMGN1, CCNL2, DIABLO, CCDC12, KIT, VTCN1, SDHAP2, CCN1, EIF2B1, LDHB, CD24, ENTREP1, CFH, ME3, PAM, HOOK2, WAC-AS1, SRSF5, MALAT1, DCTN6,
SCGB2A2, ACTA2, UBC, WASH3P, KRT5, ELOVL5, AGAP10P, PRR5-ARHGAP8, WASH2P, CIDEC, SERPINA1, LGALS1, EEF1A1, NEAT1, KRT15, CCL28, CD36, MAOA, RPL8, EDF1, PISD, ACTN4, ATP6V1E1, SARAF, TFF3,
PLPP3, EGR1, SUMF1, MIR23AHG, SAT1, SLC39A6, FLNB, CLIC6, CX3CL1, EEF1B2, FHL1, LAMB3, S100A6, EIF3CL, MGP, MYBPC1, CHRDL1, C2CD2, GLA, NACA, FCGRT, LEP, PILRB, MRPS6, FSTL1,
TMEM205, TTC19, PLIN1, TERF2IP, LPL, FLOT1, AGAP7P, TNXB, SAA2, CFD, CLU, MRPS21, ECHS1, PGM1, DLG5, PRXL2A, ANXA3, SERPING1, LINC00537, MYL9, SAT2, CYP4X1, VLDLR, TUBA1A, SNRNP70,
NR1H3, LGALS3, RAB24, ANXA8, CD59, CS, ANKRD36B, ETFB, KRT8, SERPINF1, SELENBP1, THRSP, UGT2B28, DDX17, RPL7L1, SNHG1, MLEC, AUH, DDX41, SCGB3A1, HNRNPA1, ANXA2, TPM1, CSNK2B, KRT7,
PMS2P9, ANXA2P2, NINL, DNAJB2, CAV2, CDC16, HLA-DRB5, ANXA1, EIF4H

Set: invasive ductal carcinoma DOID-3008 human GSE5764 sample 626
Study: GSE5764
